# ATM_knockout_74_GSE23116

Organism: Homo sapiens
Source: Enrichr library Kinase Perturbations from GEO
Set type: genes differentially expressed after knockdown, knockout, mutation or overexpression of the named gene
Resource: http://www.ncbi.nlm.nih.gov/geo/

Up-regulated or higher (300):
TAF12, SLC25A47, ZFAT, SYNGR1, RIC3, FUZ, RAF1, SLC14A2, FAM107B, ALOX12, CIB2, INVS, TTC39A, TSPAN9, DLC1, SGCD, ELFN1, ZNF276, SERPINE2, TRAF1, VCPKMT, ZMIZ1, GPR107, PDIA6, PHLDA2,
ECHS1, GJB3, PALMD, PITX1, KCNK1, IFI44, FAM234B, GPATCH8, RAPSN, PFKP, EPHB1, HSBP1L1, STAT1, SNF8, IRF9, AKT3, POLR1A, TROAP, SBSPON, MGP, GPRC5A, SHMT1, MARCHF11, RASL11B, APRT,
PARP9, EBNA1BP2, CREBRF, E2F2, MC4R, ERAL1, RIOX1, ADCY8, GSC, FRMD5, SLC35F3, FAAP100, VDAC3, MCU, ABI3, MCM2, SLC7A5, LANCL1, ASPHD2, STK32B, RSAD2, POU5F1, IFIH1, ARMC7, PON3,
POLD1, FOXK2, GPC1, ATP5F1A, LCK, C22orf23, CMTM8, VILL, ARHGAP17, PPP1R10, MCF2L, HOXD10, HOXA11, NOG, ARHGAP4, EVPL, ZFP41, FNDC4, SLC27A3, DUSP13B, PYCR1, EDIL3, AP1S3, PSMD7, USP18,
WNT5B, TTLL4, GAREM1, AGRN, DDX56, PCSK4, B4GALT5, SOCS1, MORN4, CD207, CUL9, NTN4, OSCP1, CNOT10, PARP12, TRIM41, GCH1, TRUB1, SGF29, TCF19, LRP1B, SPTY2D1, PRDX4, PDHB, DRC1,
ZNF609, SGCA, LXN, NACC2, RCC1L, CEP41, ARRDC2, IL7, RIMS3, TRIM62, CABLES1, CAMK2B, LSM7, GBP4, PSMB8, CPA2, PARP14, SFI1, FBL, SNRPA1, TRIM5, PAG1, ASIC1, ALOXE3, SEMA4F,
NOX4, PIF1, TMEM218, DUSP12, ARHGAP39, OXA1L, TIPE1, RBM6, ATP6V0E2, FAM174B, HJURP, CHST2, NPVF, OR4D11, ATP5MF, MEX3A, NRF1, PGBD5, TCF7L2, IFIT3, ERMARD, NOP16, SPRING1, LFNG, LMO1,
AQP5, FAM161B, PRKAR1B, PGAP4, MDFI, PTCRA, MRPS5, DCTD, KDM8, GALNT3, RAP1GAP2, TMEM258, UNC5A, DMBX1, TGIF1, RARG, RPL11, CAV3, RTP4, KLHL18, GLI1, DDX23, SERAC1, FHIP1B, OAS1,
TRIM69, ANGPTL2, COPS8, MLLT11, SRGAP1, SAMD15, LRRC28, HLA-DMB, COL11A1, LCLAT1, PIN1, PECR, SPATS1, B2M, SSR2, N4BP3, LAT, ABCB6, NOTUM, TRIM6-TRIM34, TM9SF1, SLC7A4, CPNE5, MTG2, CYP27A1,
STC2, EXOSC2, MTHFD2, EVA1A, MBLAC1, RRP9, ADAMTS10, SLC29A2, TMEM216, INTS3, EMX1, JMJD7, GSR, NRAP, CRACDL, IFIT1B, FKBP1B, OLFML2B, GPR162, FAM216A, HLX, RMDN3, SETD7, IL17RB, ARID5A,
CDCA4, PIGQ, CCDC134, PHF11, HERC1, DDX39B, SELP, DTX1, TMEM39B, PHC1, RNF213, CSDC2, MOK, HBS1L, BZW2, CFAP298, DCAKD, REEP6, PRKRIP1, TTC22, ACRBP, LPIN2, ACOX2, LAMA2, GRID2,
ZNF362, TRUB2, FGF11, NOP56, C18ORF21, TAF8, MEI1, UXS1, RASAL2, GCHFR, SYNE4, BCDIN3D, C1QTNF4, KCNIP3, NDUFAF5, SNRPD3, FARSA, BGLAP, WDR18, RBM14, LETM2, DTD1, XAF1, DPYSL4, RNF26

Down-regulated or lower (300):
ABI1, ACADL, ACADM, ACER1, ACVR1, ADAMTS4, ADAMTS7, ADD3, ADGRE1, ADK, ADO, ADPRM, AKAP13, AKTIP, ANKLE2, ANKMY2, ANKRD11, AP1AR, AP3S1, ARF4, ARHGAP31, ARHGEF7, ARL1, ASTN2, ATL1,
ATP1B3, ATXN1L, B3GAT1, BASP1, BEND5, BFSP1, BKGD, BNC1, C17orf58, C1orf115, C1QB, CARD6, CASP1, CASP6, CBL, CCDC126, CCDC71L, CCDC85A, CCL3L3, CCNG2, CD14, CD1D, CDH3, CDO1, CDYL,
CEP19, CFAP90, CFP, CHIC2, CLEC4D, CLINT1, CLMP, CMPK1, CMTR2, COL6A5, CREBBP, CRPPA, CSGALNACT1, CTTNBP2, CTTNBP2NL, CYP20A1, DCAF12L2, DECR1, DENND2A, DENND6A, DLAT, DLK1, DNAJB6, DOCK1, DOCK9,
DPY19L1, DUSP11, EDEM1, EDRF1, EFNB1, EFNB2, EGFL6, EGFR, EHHADH, ELOVL5, ENOX1, EPHB4, EPS8, ESYT3, ETF1, EVL, FAIM, FAM114A1, FAM217B, FBLN1, FBXL3, FBXL4, FCGR2A, FEM1B, FERMT3,
FMO2, FNDC3B, FOXD1, FRS2, FUBP3, GADD45A, GMCL1, GNG12, GPATCH11, GPR155, GYG1, HACD2, HCCS, HEATR3, HEATR5A, HES3, HIVEP1, HLF, HMBOX1, HMG20A, HOXD4, HS2ST1, HSBP1, ID4, IFT80,
IGF2BP1, IGF2BP2, IGFBP3, IL1RAP, INSIG2, IPO9, IRX2, JAML, KBTBD2, KBTBD7, KCNB1, KCNQ1, KCTD9, KHDRBS3, KLF6, KPNB1, L3HYPDH, LAMA4, LAMB1, LAT2, LHX8, LMO4, LONRF1, LPAR1, LRRC8C,
LRRFIP1, LSM14A, LYRM1, LYZ, MACF1, MAN1A1, MAOA, MAP3K1, MARCHF6, MAT2B, MDFIC, ME1, MEX3D, MFAP5, MIXL1, MMP11, MTMR10, MTPN, MYO1G, NAF1, NANOG, NDFIP1, NECAB3, NID1, NKAPL,
NPY, NPY1R, NRP1, NSUN2, OARD1, OGA, OR4A16, OSTM1, PATJ, PAWR, PCDHB14, PCDHB16, PCDHB8, PDCD6IP, PDGFRA, PDHA1, PDZRN3, PEX7, PF4, PIGZ, PJA1, PLD1, PLD4, PLEKHA3, PPCDC,
PPM1A, PPP2R5A, PRORP, PRRX1, PRSS23, PTN, PTP4A2, PTPN9, PTPRK, QRICH1, RAB30, RADIL, RANBP9, RAP2B, RBBP4, RBM45, RCBTB1, RCOR1, REG3A, RFK, RGS1, RNF103, RNF11, RNF111, RSRC1,
SBDS, SCD, SCN10A, SCO1, SEC23IP, SEC24D, SELENOF, SELENOP, SENP2, SERINC3, SFXN4, SGCE, SH3BP5, SH3YL1, SLC12A6, SLC30A1, SLC38A9, SLC9A6, SMNDC1, SMPDL3A, SNAI3, SNCA, SNX24, SOCS5, SPRY1,
SPTBN1, ST13, STARD3NL, STARD9, STEAP2, SVIL, TAAR2, TAF3, TAF4, TBX1, TCAIM, TCF3, TENM2, TENT4B, TFDP1, TM9SF2, TMEM170A, TMEM178A, TMEM64, TNF, TNFAIP3, TRIM24, TSHZ3, TSLIG1, TSNAX,
TSPAN5, TTC19, TXNDC16, UBE2D2, UGDH, URI1, USP13, VAPA, VAV3, VKORC1L1, VSTM5, WARS2, WNK1, YIPF4, YPEL1, YWHAQ, YWHAZ, YY1, ZBTB34, ZCCHC14, ZDHHC14, ZFP36L1, ZIC1, ZNF354C, ZNHIT6

Study: GSE23116
